Gene set: ERK5-IN-2_RKO
Species: Homo sapiens
Database: Harmonizome dataset Tahoe Therapeutics Tahoe 100M Perturbation Atlas
Description: ERK5-IN-2 perturbation in RKO cell line (Tahoe Therapeutics)
Set type: drug perturbation
Association: gene-drug perturbation associations by differential expression of gene following drug perturbation
Measurement: gene expression by RNA-seq

Increased expression (100):
EEF2, FRMD6, HDAC9, PABPC1, HSP90AB1, HSP90B1, MT2A, RPS6, FLNB, GAPDH, EXT1, HIVEP2, MCL1, ABL2, HSP90AA1, GBE1, NAV2, RPS3, HSPA9, MCTP1, UAP1, TRIO, RPL7A, EEF1G, PGK1,
SRRM2, TPT1, RPL8, NDRG1, RPS8, CALR, RPS12, ENO2, ACTG1, PTMA, EEF1A1, RPL23, RPL7, PBX3, ENO1, PKM, P4HB, HSPA5, HERC4, MACF1, RPL13A, TPM4, FNDC3B, SAMD4A, RPL12,
PCBP2, RPLP1, RPL37A, NPM1, HMGA2, RPL3, FTL, RPS19, ZSWIM6, POTEF, RUNX1, PPP1R15A, DGKI, RPLP2, CANX, KTN1, FRMD4A, RAD51B, RPS17, IARS1, RPL35A, OSBPL8, APLP2, TMSB10, RPL11,
ELL2, RAB7A, HMGA1, TTR, LPP, EIF4A1, LDHA, PDIA3, RPS4X, SET, HNRNPA2B1, EIF1, TMBIM6, EEF1D, KMT2E, SEMA3A, ERO1A, TEAD1, ITGB1, B2M, SPTAN1, RBPJ, GOLGA4, AGAP1, NAV3

Decreased expression (100):
SMURF2, ZEB1, STAT1, CDK17, RIGI, RBM25, TEX10, FHL2, C2CD2, TFPI, MYSM1, TXNRD1, TASOR2, PARP14, TMEM156, BMAL2, SPRED1, CUL1, ANTXR2, RPS6KA3, DNAH14, DLC1, BIRC2, PLSCR1, ZHX3,
TDRD7, SPRED2, FNDC3A, PAWR, CHIC2, RAD21, UBR5, VEPH1, ADGRA3, NUP214, MX2, B4GALT5, SPIDR, CBFB, PALM2AKAP2, MAPK8, STK4, PTBP2, TASP1, NEMF, RASA3, FCHSD2, NUDT3, SERPINA2, PPP2CA,
FRS2, FUBP3, CAMKMT, COA1, IFI16, ERCC8, STARD7, ZC3H12B, RBL1, SAMD9, G2E3, FBXO30, KPNA1, UCK2, PARP4, RNF168, PDS5A, AGPAT3, ZNF267, KLF10, MIPOL1, INVS, ZNF655, DDX10, PRMT3,
CEP95, ZFAND6, CTTNBP2NL, ENOSF1, RNGTT, PAXBP1, MX1, ZNFX1, STC1, SMC5, ZC3H13, PSMD1, BICD1, PALS2, SCLT1, NSMAF, TRAF3, SENP5, GNL3, BTAF1, SHPRH, TCF12, PHACTR4, RHEB, BZW1
